Organism: Mus musculus (genes given as human orthologs)
Source: Harmonizome dataset RummaGEO Gene Perturbation Signatures
Set type: gene perturbation
Association: gene-gene perturbation associations by differential expression of genes across RNA-seq samples from NCBI GEO
Measurement: gene expression by RNA-seq

Increased expression (54):
FAM47E, PROC, GNAT1, IGFALS, S1PR1, CDHR5, FGFR4, MED12L, PTK6, SCLY, CISD2, METTL17, HAGH, STX18, BCAT2, C8B, TMUB1, ZBTB48, ASPDH, PPDPF, RNASE4, AUP1, MPND, LIPC, NMRAL1,
DMAC2, STXBP6, GJB2, ATP1B1, AGMAT, FNDC4, SERPINF2, RGL3, TRMT1, TMEM86B, NOTUM, TMEM256, CTSH, ARHGEF10L, CABLES2, PLA1A, FAAH, KIFC2, ZAP70, TRIM21, SDC2, F7, ARFGAP2, INF2, AHSG,
MSRB1, CANT1, PGPEP1L, ESR1

Decreased expression (171):
MYO1C PKP2 RTF2 NRG4 SLC35F2 SERPINE1 OLIG1 MELTF MICU2 CRYZ SUCO GOLM2 COL4A1 UNC119 IARS2 SDR39U1 HUNK SLC16A7 NFE2L2 GALK1 PITRM1 ETS2 GAL3ST1 WWTR1 MIGA1
ELOVL7 ABCC3 ENTPD5 TRIM29 SLC9A6 KCTD17 PALM2AKAP2 WIPF3 H6PD PITPNM1 PPP2R2D ADRA2A CGREF1 CFD DNAAF9 HSD17B4 SCNN1G GATB SMARCA4 PROCA1 ANXA4 PYROXD2 PPP1R18 DUOXA1 THBS1
ENTPD2 ERMP1 ACO2 KDSR CEP192 UAP1L1 NUDT18 GPRASP3 FKBP1A LRRC28 CIDEA NUDT4 CFAP54 ATP9A KBTBD11 LIMCH1 APLP2 TBC1D20 LIMK1 CAPNS1 DUSP3 ACAA1 TNFAIP3 LY6D BORCS7
TUBB6 DLAT SORBS1 CLSTN3 HK2 CACNA1B FBF1 DHRS7B ADGRG2 RNF125 TMC8 PRDX3 MTHFD1L SLC5A6 UCP3 VCL PC TREH MMP14 CIDEC SMYD2 COL12A1 SMURF1 DAB2IP EHHADH
ENTPD1 CACNG7 OSBPL3 S100A11 DUSP4 LRRC39 HMGCL NAP1L1 HSD17B12 NR4A2 SOWAHC HSDL2 HMOX1 CD81 PALS2 HLCS PLA2G6 CPXM1 TPM4 FITM1 MYO1D MAP3K13 RUFY4 FGF22 VPS41
PLIN4 CDKN1A SLC39A5 YWHAG ADGRV1 GHITM GPRC5B PLSCR4 CD300LB ESYT2 ACOX1 RAB34 SMPDL3A KLHL41 PCYOX1 MYOM1 KIAA0930 PLEKHA1 LGALS1 SNX30 RAB3D TMEM64 PKD1L1 ZNF423 HYCC1
CPT1B FGF13 TMEM135 LAPTM4B THEMIS AQP7 PEX11A ADCY6 REST SH3BGRL2 SDCBP2 AEBP2 PDHA1 BKGD CLMB SYNJ2 TMEM87B TTC3 SLC25A10 PHLDB1 VNN1

Gene set: GSE200352_10_v_3_pparg_mouse
hf c liver gender male control mouse diet high fat (34 weeks) disease state steatosis vs hf ko liver gender male hepatocyte specfic ppargamma 16 weeks high fat diet (34 weeks) disease state steatosis (RummaGEO, )
Study: GSE200352
Link: https://rummageo.com/term-search?q=GSE200352
